# CPC006 SW620 6H-geldanamycin-10.0

Organism: Homo sapiens
Source: Enrichr library LINCS L1000 Chem Pert
Set type: genes differentially expressed after treatment with a drug or compound
Resource: https://clue.io/

Up-regulated or higher (65):
- ABHD4 (abhydrolase domain containing 4, N-acyl phospholipase B)
- ACTB (actin beta)
- ADRA1A (adrenoceptor alpha 1A)
- ANGPT2 (angiopoietin 2)
- AP3B1 (adaptor related protein complex 3 subunit beta 1)
- ARID4B (AT-rich interaction domain 4B)
- ASRGL1 (asparaginase and isoaspartyl peptidase 1)
- BBLN (bublin coiled coil protein)
- BEX4 (brain expressed X-linked 4)
- BSPRY (B-box and SPRY domain containing)
- C5 (complement C5)
- CCKBR (cholecystokinin B receptor)
- CCL25 (C-C motif chemokine ligand 25)
- CCT8 (chaperonin containing TCP1 subunit 8)
- CENPC (centromere protein C)
- CHST5 (carbohydrate sulfotransferase 5)
- CNTN1 (contactin 1)
- CPNE6 (copine 6)
- CRISP3 (cysteine rich secretory protein 3)
- CRTAP (cartilage associated protein)
- DBNDD1 (dysbindin domain containing 1)
- DECR2 (2,4-dienoyl-CoA reductase 2)
- DICER1 (dicer 1, ribonuclease III)
- DTL (denticleless E3 ubiquitin protein ligase adapter)
- DUSP26 (dual specificity phosphatase 26)
- DVL1 (dishevelled segment polarity protein 1)
- EDA (ectodysplasin A)
- EML3 (EMAP like 3)
- EPN2 (epsin 2)
- FAM168A (family with sequence similarity 168 member A)
- FRS3 (fibroblast growth factor receptor substrate 3)
- GDI2 (GDP dissociation inhibitor 2)
- HNRNPA3 (heterogeneous nuclear ribonucleoprotein A3)
- HSP90B1 (heat shock protein 90 beta family member 1)
- ICA1 (islet cell autoantigen 1)
- INF2 (inverted formin 2)
- ISYNA1 (inositol-3-phosphate synthase 1)
- JUN (Jun proto-oncogene, AP-1 transcription factor subunit)
- KCTD14 (potassium channel tetramerization domain containing 14)
- MELK (maternal embryonic leucine zipper kinase)
- MPC2 (mitochondrial pyruvate carrier 2)
- NPM1 (nucleophosmin 1)
- NPM3 (nucleophosmin/nucleoplasmin 3)
- NR0B1 (nuclear receptor subfamily 0 group B member 1)
- NREP (neuronal regeneration related protein)
- NUCB1 (nucleobindin 1)
- PAGR1 (PAXIP1 associated glutamate rich protein 1)
- PHGDH (phosphoglycerate dehydrogenase)
- PIN1P1 (peptidylprolyl cis/trans isomerase, NIMA-interacting 1 pseudogene 1)
- POLG2 (DNA polymerase gamma 2, accessory subunit)
- POU3F2 (POU class 3 homeobox 2)
- PRG4 (proteoglycan 4)
- PSMA7 (proteasome 20S subunit alpha 7)
- PTK2B (protein tyrosine kinase 2 beta)
- RITA1 (RBPJ interacting and tubulin associated 1)
- RPA2 (replication protein A2)
- SMG7-AS1 (SMG7 antisense RNA 1)
- SNCA (synuclein alpha)
- SRCAP (Snf2 related CREBBP activator protein)
- STIMATE (STIM activating enhancer)
- TPM1 (tropomyosin 1)
- UBE3B (ubiquitin protein ligase E3B)
- ZNF586 (zinc finger protein 586)
- ZZEF1 (zinc finger ZZ-type and EF-hand domain containing 1)
- ZZZ3 (zinc finger ZZ-type containing 3)

Down-regulated or lower (71):
ABCG1, ADAMTS7, ADM, AMACR, AMDHD2, ARHGAP35, ATP2C1, BCLAF1, BHLHE40, CA4, CALM1, CALU, CARMIL1, CASP2, CCL5, CISD1, CMPK1, COG7, CPNE3, CSTF1, CTNNA1, CTRL, DCAF7, DENND3, DRD1,
DSN1, EFHD1, ELP5, EN1, EN2, ENDOU, EPHX2, ETF1, EXOC6B, FEZ2, FUBP1, G3BP1, GART, GGTLC2, GRM2, HAGH, HCN2, HDAC6, HLA-DRA, HLA-DRB6, IFT81, INO80B, INPP1, IPO7, ITFG2,
JPT2, KLF3-AS1, LRP10, MRPS16, MYC, NALF2, NRCAM, NRP1, NUP188, PIN1, PLXND1, PRPF18, RAB4A, SGCB, SH3BP5, TMEM109, TRIB1, ZNF10, ZSCAN18, ZSCAN2, ZSCAN5A
